# Mycobacterium tuberculosis_human_whole blood_GSE42826_microbe:238

Organism: Homo sapiens
Source: Enrichr library Microbe Perturbations from GEO
Set type: genes differentially expressed after infection
Resource: http://www.ncbi.nlm.nih.gov/geo/

Up-regulated or higher (403):
ABCA1, ABCC3, ABLIM3, ACOT9, ACP2, ACTA2, ACTMAP, ADAP2, ADM, AIM2, AKIRIN2, ALDH1A1, ALOX12, ALPK1, ANKRD22, AP5B1, APOBEC3G, APOL1, APOL2, APOL6, ARG1, ARHGAP26, ARL11, ASCL2, ASPHD2,
ASPRV1, ATF3, AZU1, BATF2, BEST1, BPI, BRSK1, BST2, BTN3A2, BTN3A3, C19orf38, C1GALT1, C1QB, C1QC, C3AR1, CACNA1E, CALCOCO2, CALHM6, CAMP, CARD17P, CASP5, CCR1, CD300C, CD38, CDS2,
CEACAM1, CEACAM6, CEACAM8, CGAS, CHMP5, CIITA, CIMAP1B, CLEC4A, CLEC4D, CLEC5A, CMBL, CMPK2, CMTR1, CPT1B, CRISPLD2, CTDSPL, CTRL, CTSA, CTSG, CTSL, CUTALP, CXCL10, CYB561, CYBB, CYSLTR1,
DCBLD1, DDX60, DDX60L, DEFA1, DEFA1B, DEFA3, DEFA4, DHRS12, DHRS9, DHRSX, DHTKD1, DHX58, DNPEP, DOCK8-AS1, DRAM1, DTX3L, DUSP1, DUSP3, DYNLT1, DYSF, EGF, EHD3, EIF1AY, EIF2AK2, EIF4G3,
ELANE, ELAPOR1, ELL2, ENDOD1, EPB41L3, EPSTI1, ERLIN1, ETV7, F13A1, FAS, FBXO6, FCER1G, FCGR1A, FCGR1BP, FFAR2, FHL1, FLNA, FRMD3, GADD45B, GADD45G, GALM, GBP1, GBP1P1, GBP2, GBP3,
GBP4, GBP5, GBP6, GCAT, GCH1, GK, GLRX, GNB4, GPBAR1, GPR65, GRAMD1B, GRIPAP1, GRN, GUCY1A1, GUCY1B1, H2AC18, H2AC19, H2AC20, H2AC21, H2BC11, H2BC21, HCAR2, HELZ2, HERC5, HERC6,
HLA-A, HLA-DRB1, HLA-DRB5, HLA-G, HLA-H, HPSE, HSPA6, HSPA7, IDO1, IFI16, IFI27, IFI30, IFI35, IFI44, IFI44L, IFI6, IFIH1, IFIT1, IFIT2, IFIT3, IFIT5, IFITM1, IFITM3, IGF2BP3, IGFLR1,
IGSF6, IL15, IRF1, IRF7, ISG15, ISG20, ITGA2B, JAK2, JAM3, KCNJ15, KCNJ2, KCNMB1, KCTD12, KDM5D, KIF1B, KLHDC8B, KREMEN1, LACTB, LAMP3, LAP3, LATS2, LCN2, LGALS9, LHFPL2, LIMK2,
LMNB1, LMOD3, LOC100419583, LOC644936, LOC653486, LPCAT2, LPGAT1, LRP1, LRRK2, LTF, LY6E, LYRM1, MAFB, MAML3, MAP1A, MARCO, MEFV, MIA3, MICALL1, MICB, MIGA1, MIIP, MIR21, MIR612, MOV10,
MPO, MSRB2, MT1A, MT2A, MTHFD2, MX1, MYL9, MYOF, NAGK, NBN, NCOA7, NOD2, NPC2, NRGN, NT5C3A, NT5M, NUDT16, OAS1, OAS2, OAS3, OASL, OR9A4, OSM, OXTR, P2RX7,
P2RY14, PARP10, PARP12, PARP14, PARP3, PARP9, PATL2, PEAR1, PF4V1, PHF11, PHLPP1, PIK3AP1, PLA2G4C, PLA2G7, PLAAT4, PLAUR, PLEK2, PLSCR1, POLB, POP4, POU2F2, PRRG4, PRUNE2, PSMA4, PSMB9,
PSME2, PSTPIP2, RAB20, RAB6B, RAP1GAP, REC8, RETN, RGL1, RHBDF2, RIGI, RILPL2, RIPK2, RMI2, RNASE2, RNASE3, RNF182, RPA4, RPL23AP7, RPS4Y1, RPS4Y2, RSAD2, RTP4, SAMD14, SAMD9, SAMD9L,
SCARF1, SCD, SCLT1, SCO2, SERPINE2, SERPING1, SESTD1, SFT2D2, SH3BGRL2, SHTN1, SIGLEC5, SLAMF7, SLAMF8, SLC22A15, SLC26A8, SLC39A11, SLC40A1, SLC46A2, SLC6A12, SLPI, SMA4, SMCHD1, SMCO4, SNAP29, SNORA11B,
SNORD36C, SOCS1, SORT1, SOS1, SP100, SP110, SP140, SPARC, SPATS2L, SPINT3, SQOR, SRBD1, STAT1, STAT2, STK3, STN1, SV2A, SYTL4, TAL1, TAP1, TAP2, TCF7L2, TCN1, TDRD7, TDRD9,
TECPR2, TICAM2, TIFA, TIMM10, TIMM8B, TK2, TLR5, TM4SF1, TMEM140, TMEM144, TMEM158, TMEM176A, TMEM268, TMEM51, TNFAIP6, TNFSF10, TNFSF13B, TNS3, TOR1B, TPM4, TRAFD1, TRANK1, TREML1, TRIM21, TRIM22,
TRIM38, TRIM5, TRIM56, TSPAN9, TUBB2A, TUT7, TYMP, UBE2L6, UTY, VAMP3, VAMP5, VCPIP1, VPS9D1, VRK2, VWF, WARS1, WASHC2A, WDFY1, WIPF2, XAF1, XIAP, XRN1, ZBP1, ZDHHC19, ZMYND15,
ZNF438, ZNF785, ZNFX1

Down-regulated or lower (197):
SPHAR FCRLA SHQ1 STMN3 NCR3 BEX2 GSTM2 PYGO2 NSMF DNAJC19 RPL14 NUDCD2 CACNB3 SOX8 BLK RADX TMEM263 PPP1R13B SIT1 CRIP2 LRRN3 ZNF329 PIK3IP1 VIPR1 CD5
C12orf57 LIG1 FCER2 TMEM14A CEP68 TBC1D1 NELL2 MIR488 HOXB2 AQP3 TRAV20 ADTRP TKTL1 RRN3P1 PCED1A ZNF30 SLF1 MARCHF3 FCGBP EPHA1 VSIG1 USE1 HAPLN3 EI24 GATA3
SEC24A TASP1 WASH2P FHIT TCL1A MYBPH PVALB WASHC4 RRN3P2 DCAF4 OLIG1 HPCAL4 CEP57 PARP15 CD3E HOOK1 CRYGS CCR7 CD247 TMEM116 CD19 ABCC13 AGMAT SPOCK2 CLIC3
PDCD2L TRABD2A MFGE8 OCIAD2 RPS5 CLUHP3 RCAN3 EPHA4 CRYBB2 CD27 GPR183 FAM162A ZNF439 MED9 PNMA3 CENPL CMTM8 NAA30 KRT72 SNX25 OR7E156P ZNF540 CARNS1 TBX21 MAP7
PLCG1 TBC1D4 SNORD3D PKIA YEATS4 RSAD1 HACL2 CNTNAP2 SLC16A10 TMEM168 ICOS LAMA5 NDUFAF4 SLC12A2-DT PNPLA7 TRAPPC2B ILF3-DT GALNT12 HNRNPA1P10 SNORD52 CD40LG SURF2 BTLA SFMBT1 GRWD1
NUP35 CCL3L3 COBLL1 DUS1L ORM1 STRBP MRPL38 HSF2 CD79B SPON2 GNB1L PLEKHG4 KRT73 KAT6B CASTOR1 KLRB1 SESN1 FLNB GSTM1 GRAMD1C LEF1 FCMR ABCB1 COL9A2 PPAN
NMT2 DOCK9 CA5B ACKR3 XIST CACNA2D3 ZNF235 DBP CELA1 S1PR1 OSBPL10 TSPAN3 EPHX2 EEIG1 ZNF23 RPL7 YDJC SH2D1B PPIA IGF1R VPREB3 PBXIP1 SLC38A11 HBD P2RY11
POP5 RPS23 IL23A P2RY10 SFXN1 LRATD2 BANK1 SIRAL2 DSC1 SHISAL2A TCEA3 TNFRSF21 BCL9L ZNF589 RNY4 SFT2D3 POU2AF1 SIRPG RUBCNL LMNB2 ID3 AXIN2

Study: GSE42826
